Carbamazepine
Homo sapiens, Harmonizome dataset DeepCoverMOA Drug Mechanisms of Action

A dibenzoazepine that is 5H-dibenzo[b,f]azepine carrying a carbamoyl substituent at the azepine nitrogen, used as an anticonvulsant. (Chemical Entities of Biological Interest Ontology, CHEBI_3387)

Link: https://pubchem.ncbi.nlm.nih.gov/compound/2554
Set type: drug perturbation
Association: gene-small molecule associations by differential expression of gene following small molecule perturbation
Measurement: protein expression by mass spectrometry

High expression (100):
- MCOLN2 (mucolipin TRP cation channel 2)
- BBS9 (Bardet-Biedl syndrome 9)
- ALPK3 (alpha kinase 3)
- ZNF12 (zinc finger protein 12)
- BTBD8 (BTB domain containing 8)
- KLHL9 (kelch like family member 9)
- MRPL50 (mitochondrial ribosomal protein L50)
- TRIAP1 (TP53 regulated inhibitor of apoptosis 1)
- PMF1 (polyamine modulated factor 1)
- TCEA2 (transcription elongation factor A2)
- TIMM8A (translocase of inner mitochondrial membrane 8A)
- HSBP1 (heat shock factor binding protein 1)
- TIMM9 (translocase of inner mitochondrial membrane 9)
- CARD8 (caspase recruitment domain family member 8)
- ZNF451 (zinc finger protein 451)
- HMGCL (3-hydroxy-3-methylglutaryl-CoA lyase)
- TRIR (telomerase RNA component interacting RNase)
- ZNF766 (zinc finger protein 766)
- KMT2E (lysine methyltransferase 2E (inactive))
- ATG4D (autophagy related 4D cysteine peptidase)
- FRMD6 (FERM domain containing 6)
- GPRC5C (G protein-coupled receptor class C group 5 member C)
- ZNF888 (zinc finger protein 888)
- ADCY9 (adenylate cyclase 9)
- SUGCT (succinyl-CoA:glutarate-CoA transferase)
- PDLIM7 (PDZ and LIM domain 7)
- RPL31 (ribosomal protein L31)
- KPNA5 (karyopherin subunit alpha 5)
- RABEP2 (rabaptin, RAB GTPase binding effector protein 2)
- FCHO1 (FCH and mu domain containing endocytic adaptor 1)
- SLC26A11 (solute carrier family 26 member 11)
- FXN (frataxin)
- ATG10 (autophagy related 10)
- DERPC (DERPC proline and glycine rich nuclear protein)
- NOVA1 (NOVA alternative splicing regulator 1)
- MLPH (melanophilin)
- CYBA (cytochrome b-245 alpha chain)
- SPTBN4 (spectrin beta, non-erythrocytic 4)
- CTTN (cortactin)
- RPGR (retinitis pigmentosa GTPase regulator)
- XTBD1 (XRN2 binding domain containing 1)
- ZDHHC12 (zDHHC palmitoyltransferase 12)
- FAM161A (FAM161 centrosomal protein A)
- MKRN4P (makorin ring finger protein 4, pseudogene)
- SP1 (Sp1 transcription factor)
- ARL16 (ARF like GTPase 16)
- FZR1 (fizzy and cell division cycle 20 related 1)
- B2M (beta-2-microglobulin)
- TOMM5 (translocase of outer mitochondrial membrane 5)
- SNCA (synuclein alpha)
- CXXC5 (CXXC finger protein 5)
- GRB7 (growth factor receptor bound protein 7)
- HEATR5A (HEAT repeat containing 5A)
- ZNF263 (zinc finger protein 263)
- HFE (homeostatic iron regulator)
- KCTD6 (potassium channel tetramerization domain containing 6)
- ZNF627 (zinc finger protein 627)
- DNASE2 (deoxyribonuclease 2, lysosomal)
- CKS2 (CDC28 protein kinase regulatory subunit 2)
- HMGCR (3-hydroxy-3-methylglutaryl-CoA reductase)
- TSPAN31 (tetraspanin 31)
- CCDC18 (coiled-coil domain containing 18)
- CASKIN2 (CASK interacting protein 2)
- CALHM2 (calcium homeostasis modulator family member 2)
- COP1 (COP1 E3 ubiquitin ligase)
- FDX1 (ferredoxin 1)
- RPL10A (ribosomal protein L10a)
- PROSER3 (proline and serine rich 3)
- SEMA4D (semaphorin 4D)
- MOCOS (molybdenum cofactor sulfurase)
- DUSP6 (dual specificity phosphatase 6)
- MINDY2 (MINDY lysine 48 deubiquitinase 2)
- LRFN3 (leucine rich repeat and fibronectin type III domain containing 3)
- ZRSR2 (zinc finger CCCH-type, RNA binding motif and serine/arginine rich 2)
- TUFT1 (tuftelin 1)
- ACIN1 (apoptotic chromatin condensation inducer 1)
- UFC1 (ubiquitin-fold modifier conjugating enzyme 1)
- S100A2 (S100 calcium binding protein A2)
- NCKAP5L (NCK associated protein 5 like)
- TMEM102 (transmembrane protein 102)
- ADIRF (adipogenesis regulatory factor)
- ITGA7 (integrin subunit alpha 7)
- BDH2 (3-hydroxybutyrate dehydrogenase 2)
- PTGES3 (prostaglandin E synthase 3)
- SCD (stearoyl-CoA desaturase)
- PRICKLE3 (prickle planar cell polarity protein 3)
- DSC2 (desmocollin 2)
- MARK2 (microtubule affinity regulating kinase 2)
- RPL35A (ribosomal protein L35a)
- DBI (diazepam binding inhibitor, acyl-CoA binding protein)
- PPP2R5B (protein phosphatase 2 regulatory subunit B'beta)
- S100A6 (S100 calcium binding protein A6)
- IFIT1 (interferon induced protein with tetratricopeptide repeats 1)
- TMC4 (transmembrane channel like 4)
- SET (SET nuclear proto-oncogene)
- TMEM222 (transmembrane protein 222)
- TMEM184A (transmembrane protein 184A)
- R3HDM2 (R3H domain containing 2)
- SLC6A17 (solute carrier family 6 member 17)
- TRAPPC6A (trafficking protein particle complex subunit 6A)

Low expression (100):
EMC10, FBN3, FKTN, MTFP1, MIIP, ADARB1, MAPKBP1, MIDN, DCBLD1, ADCK1, FAAP24, EIF5A2, TSPAN15, CCAR2, PPP2R2D, NAP1L1, IFFO1, GMCL2, SNX13, SPATA7, NPEPL1, CLIC6, LAMA3, MSRB2, PRDM4,
RND3, STARD13, GSE1, SGCE, ZFP36, DCLRE1C, KBTBD11, PITX2, GTF2IRD1, ABCB4, MYZAP, RGN, DNAH9, FGFR4, SGK3, TMEM63B, IGF1R, ENTPD7, LRP1, ARHGDIB, C6orf136, PRG4, VWA5A, NLRP1, PIP,
SLC22A23, NR1D2, AXIN1, SESN2, IGFBP2, PEX16, LRRC8B, LAMA2, CDPF1, ZNF729, WTAP, TBC1D14, GEMIN7, ATXN7L3, GLT8D2, GLMP, DNAJC24, POLR1H, CMC2, RNASEH2C, ABHD4, IL6ST, RGP1, TPBG, ADGRV1,
USP43, ENOX2, PRRG1, RNASE4, ATP13A2, ZBTB5, HLA-B, TTC39A, TMPO, SLC12A4, DCUN1D4, CFAP410, NMNAT3, TACC3, TRPM7, C1orf122, HGFAC, RNF6, CYP1A1, MIER3, DNAH6, LMBR1, CBARP, CCDC66, RWDD3
